# GSE135352 0 V 1 NAPABUCASIN HUMAN

Organism: Homo sapiens
Source: Enrichr library RummaGEO DrugPerturbations 2025
Set type: genes differentially expressed after treatment with a drug or compound
Resource: https://rummageo.com/

Up-regulated or higher (952):
PHF12, VCAM1, CDC42SE2, LEMD3, IPO4, ACTN1, WNK4, MSL2, AKAP8L, C1D, SLC37A4, RPRD2, MAP3K1, CAMSAP1, LSM14B, UBE2O, AOC2, ABHD2, OGFR, JUND, EFNB1, ID2, ATP7B, EP300, HPRT1,
ZNF687, SON, PCNX1, HMGXB3, ANKRD1, TUFT1, MOV10, PRPF3, RHOBTB3, MCM10, PXDN, ZBTB39, TICRR, TRAFD1, PPP1R13B, P2RX5, RRP12, ODF2, FZD7, TEDC1, HNRNPC, MED9, NMT2, NFX1, CCT4,
WDR33, EFTUD2, CBL, MAP7D1, SPRYD3, ZNF142, EGR1, PRPF39, SURF2, PRR14, AMOT, IGSF3, ZBTB9, MEF2D, SOSTDC1, EIF1, PPP1R15A, ICOSLG, TSR2, PROSER3, POLR3C, PTPRU, RPL22L1, LOC112694756, HOOK2,
TIPARP, RBM22, EXO1, MARS1, GPATCH8, FAM53C, CHAMP1, EIF4B, LRPPRC, SRRM2, RALY, CTDNEP1, ARFGAP1, ITPK1, CBFA2T2, HSP90B1, BRAF, RBM38, TMEM51, ZNF598, MTHFD2, PTGES3, TMEM79, BAMBI, GCN1,
RNASEH2A, NONO, IGFBP6, NKIRAS2, MED28, SLC39A7, NOTCH3, PUS1, UTP3, PES1, AURKB, SNX18, SNAPC4, UBL4A, MAML2, NUP50, F2RL2, LTBP1, DDI2, APEX2, UGCG, CGAS, MPHOSPH10, IRF5, SNAI2,
NASP, KDM1A, ALMS1, WWC1, KCTD10, CSNK2A2, KIF26A, CHGB, PDLIM7, CHRNB4, HGS, MRM2, PSMC3IP, GPAM, GAPDH, TMSB15C, ACVR1B, RPL7A, TAF1D, HASPIN, SIM2, ZBTB24, DDR1, SRRT, GLRX5,
PIM3, PTGFRN, LOC102724023, USP42, MTHFD1, ANKRD17, PIK3C2B, PSME3, MCM4, SF3B4, SEMA4D, TRAF4, SECISBP2, MITF, BRF1, ZNF721, EPC1, TFCP2L1, TUG1, HMGA1, ALDH3B1, FOXM1, MRTO4, YTHDF1, SNRNP200,
NPC1, KAZALD1, DNAJC5, UBQLN2, GLRX, PISD, RBM33, CTDP1, FAM222B, DPH1, IER5, AP1S3, SIN3A, NR4A1, AKT1, KDM5B, SNRNP40, CRKL, IFRD1, INHBB, ESPL1, MAFF, HNRNPH1, ZNF107, SRSF8,
MBD1, AATF, DUSP6, RPRD1B, DACH1, MAFG, ZBED3, ADGRL1, CSNK1E, ENDOD1, FAM171B, DDX11, BAIAP2L1, CLU, PRR13, MYBBP1A, TRIM41, MOAP1, TLE3, DKC1, VPS37B, DDX54, SMG8, KMT2A, PPFIA4,
CCAR2, SF1, ZFP36L2, CBX6, NUP153, GATAD1, QTRT2, CEP152, ARCN1, FOXP4, KIF18B, SUPT6H, CYB561D1, DGCR8, EP400, CHSY1, ZC3H3, FGFR1, PHRF1, SLX9, THRAP3, EHD4, CAMSAP3, SPNS2, PRTFDC1,
SIX4, CYSLTR2, PCBP2, ISG20L2, BAG3, DHX16, F11R, DYNC1H1, JRK, UBR4, FGFRL1, SFSWAP, SAFB, CXXC1, YY1AP1, GABBR1, KCNJ12, NUP93, ASPNAT, AIFM2, FBXO21, PUF60, NEO1, BTG2, RRN3,
ISG15, TONSL, HDGFL3, IARS1, HSPA1B, ITGA6, YLPM1, FBRS, NDUFA10, PSMF1, NOL6, TROAP, JAG2, SETD1A, LINGO1, RARG, OAS2, TRIB1, TGFBR1, USP7, MLXIP, COX10, RPS4X, NPIPB5, E2F6,
PDK3, TSC22D2, DDX27, EGR3, ADAMTSL1, KLC3, ARIH2, SLC25A25, UNC119B, DNAJC25, ATN1, IGSF9B, MPZL3, AMOTL2, ACIN1, TFIP11, SESN1, HNRNPD, AGRN, TBC1D9, NXN, PNPLA4, DUSP28, WIPF2, SNX5,
IER3, DBR1, SNRNP48, LAMB1, ATAT1, LONRF1, FLAD1, ASCC2, CACNA1C, ULK1, ACTN4, CORO1A, PELP1, NAT9, IGFBP2, HSPA1A, PTCH1, EZR, GLUL, RARA, ANKRD10, PRPF4, KIF1A, PPRC1, SRP68,
YTHDF2, NLE1, IMP4, HECTD2, CPT2, EIF5AL1, RUNX1, PABPC1, TRIM39, GARS1, MICB, CDV3, AMOTL1, SPATS2L, SETD5, TP53, DHX8, CHORDC1, KLHL12, NPIPB3, REXO4, BCOR, FBXO5, FTSJ3, NDUFAF3,
SLC2A1, ADD2, VAMP2, HIC2, POLR3A, ALDH1B1, TRMT61A, MRPS2, SETD1B, SFMBT1, RP9, F2RL1, ZC3HAV1, FAM193A, ABHD16A, KCTD11, FUS, CIBAR2, UBE4A, ASH1L, DUSP5, PRRC2C, GNG2, SCRN1, EIF3C,
BLTP3A, TP73, CWC25, SHROOM3, CLASRP, SCAF8, GNG4, BCL11B, PYGO2, EIF3D, SLC35F2, PDIA3, LRRC66, SRRM1, KLF9, TET3, EIF2AK4, DVL2, HEATR6, EEF1D, POLR1E, ARHGEF2, KPNB1, RNF138, POLR2A,
APTX, KANSL2, PCGF2, ARID1A, TLNRD1, MCL1, YRDC, FKBP4, MOGS, ARHGDIA, PPP1R11, HSP90AB1, RTL5, FOXF1, TCERG1, DRG2, SAP130, NFE2L1, CD33, NHSL3, ITPRID2, ZC3H13, NOCT, PDLIM2, CCDC82,
CHMP4B, NOL4L, FAM168B, GINS1, ZFAND5, BBX, ARID3B, C12orf75, VSIR, CCNK, BRD1, FASTKD5, TBP, BCL9, GORASP2, DLX1, TAOK3, SLC7A1, TP53I13, SRXN1, TNRC18, APOBEC3C, AREG, DCLRE1B, FLNA,
TANK, HEY1, CDC20, HOXC8, BAZ2A, HOXA2, CNOT1, MARCHF4, ARL14, TRIM26, NCOR2, POGZ, TGM2, SIVA1, PFAS, RRP7A, SEC16A, CREBBP, CASC3, RBMX, ANKRD40, CEP85, GON4L, DENND11, COX19,
SCAF4, UBE2V1, CRIP2, LRRC14, DBN1, ZNF275, CDK5RAP1, EIF4A3, SPATA6, SLC25A5, TECTA, SCRIB, XPO5, PITPNB, NUFIP1, ZNF207, GPATCH3, AKAP17A, OASL, ASMTL, DSCAM, SERTAD2, LIMK2, BTBD3, PLEKHM1,
PTPN2, TRAIP, HDAC11, SMAD4, MRPL12, ZBTB21, RPL15, EIF4A1, URB1, TP53I11, KCNS2, DUSP2, PKP2, CLIC1, ALDH1A1, C1QBP, CDC25A, DDX56, SMG1, ZNF395, CRTC2, CDCA4, FBRSL1, GGA3, UBOX5,
DHRS3, CCDC85C, MAST3, HCFC1, ENTREP1, RRP9, ZNF281, GNAO1, NELFA, RHOA, WDR43, DCP1A, MATN2, NAF1, HLA-A, DNPEP, TOP1, METTL16, DIAPH1, MIA, CCNT1, RNPS1, CAPN15, TRIO, HERPUD1,
SORBS3, ANKRD44, KLHL25, WBP11, GTPBP1, NTM, R3HCC1, HOXA3, GTF2IRD1, ZNF473, ARK2N, GFI1, KLF2, RAB3B, CSRNP2, KLF10, SMIM13, ABCF1, ADCY5, SFPQ, CS, WDR6, PEX5L, SLC23A1, QSOX2,
SART1, CSNK2B, DYRK1A, TIAM1, PARM1, SMAD7, BICDL1, C8orf58, BMP7, BACH2, SSBP3, LMTK1, HSPB1, GPR3, VEZF1, PLSCR1, CDPF1, BRD2, DLX2, EWSR1, GRIN2C, RASAL2, NUP214, GOT2, EMID1,
BCL9L, KHDC4, INPP5E, PLCXD2, HDHD5, MOGAT3, PRDM2, HSPA9, IER5L, RANBP10, RLF, ATAD3B, PRICKLE4, DDX51, IRF9, DICER1, MAPK6, AKNA, MTA1, FOXJ3, KANSL1, SHMT2, RECQL4, PCK2, PRR16,
DHX35, ASXL2, NECTIN1, WDR4, SEC14L1, CCDC80, NSUN2, TENT4B, EEF1A2, FBXW7, TBCC, TLK2, PWP2, DIRAS3, SPTAN1, DLK2, CLN6, RAB39A, SCG2, NDST3, PRMT2IP, ETV4, NAB2, CBX4, ORC6,
STX18, EFHC1, MOK, PIP5K1A, VARS1, DCHS2, CENATAC, DELE1, DNAJC6, TRA2A, BIN3, UBE3A, RNASE7, COMMD4, FAM217B, PCBP1, TAF4, RBM4, NKTR, BAG6, TRIM56, MLXIPL, ATXN2L, BYSL, GLIS2,
SLC43A2, PRDX5, EMD, CNNM4, ASB6, DSPP, NCBP3, SLC25A21, TAOK2, PA2G4, DHRS4, FUCA1, MUL1, ADGRB1, NCOA3, NRP2, CSNK1D, E2F7, STAMBP, RUSC2, CXCL16, DLGAP4, FAM76B, TOP1MT, ADA,
ZNF761, ZBTB48, RBM15, MAFK, TOB2, ZNF140, NACA, DGUOK, PRKAB1, KRT6B, UGGT1, GTF2H2C_2, DPY19L1, TRIB3, PIANP, KAT7, TXNRD1, FSTL1, TSR1, GID8, CAMTA2, TTC19, JPT1, ELOA, GFER,
NAPG, C3orf52, ZCCHC2, E2F2, IGF1R, TRIM38, EIF1AD, ERAL1, ADNP2, HIP1R, RGS20, EDC3, IKBKG, BCL7A, SIAH1, MBOAT1, MNMIP1, DTL, DHRS4L2, ZNF317, SP4, IGFBP4, NKRF, MRGBP, TOP3A,
NUDT1, CACNG8, CHPF, H1-0, GATA4, STK39, PPP1R15B, MRPS23, CHD4, CARMIL2, PUM1, LARP1, CDT1, EGR4, MRM3, SETD4, PROSER1, ABI2, LAS1L, PLEKHO1, CCDC102A, XPO6, STK35, C6orf47, CDK6,
BHLHE40, CKS1B, RAB11FIP1, NFE2L3, TKT, TTPAL, MIURF, GCC1, CIRBP, PNN, OTX1, PMEPA1, PRPS1L1, IQSEC1, ATXN7, MRC2, AGO2, CDK12, SLC25A37, CLUH, TTC7A, LY6E, TCP1, OLFML2A, SLC1A3,
G6PC3, COG1, IRF2BPL, TNKS, PRPF8, HUWE1, ATXN7L3B, ATXN7L2, RPL8, FAM3C, SFXN1, SACK1H, FLNB, TGOLN2, ZNF441, TMEM9, JUP, ZCCHC18, UNKL, SKIL, N4BP1, RERE, USB1, GRPEL1, ZNF213,
ILF2, PHAF1, ANKS6, BACE2, FKBP10, DENND4B, MEX3C, HES4, NCK2, CCND2, NSD1, CORO2A, ETV3, ZNF442, FLCN, TPD52L2, MRPL9, CEP170B, CSTF2T, RBM14-RBM4, NCOA6, ZBTB34, RRP1B, RCL1, HIPK2,
CCDC137, POLR1A, APOBEC3F, CCDC74B, INPP4B, APOBEC3G, SNRPB, MAP3K14, SPATA2L, SLC25A6, MAP4K4, ATF4, PXMP2, NR4A3, EPS8, CRTC3, CACNB1, SPOUT1, JAM3, SLC45A4, BCL2L11, QRICH1, PLAGL2, YARS1, POLR1D,
ZNF746, DDX55, SEPTIN9, SMC5, RNF40, PPP3CA, MYL12B, ASIC4, AMMECR1L, TTI1, CHAF1B, PRRC2A, DYNLL2, CDCA7L, SMG7, MAB21L4, UNC5B, PSME4, CNOT4, PER1, MICAL3, LIF, HEG1, GMPPB, NCAPD2,
ZBTB2, ADAR, MAGI2, SURF6, MED22, CDCA5, XRCC3, DLG5, JOSD1, CCT7, FASN, ZFAND3, NUFIP2, PMM2, ESS2, SF3A1, UTP14A, CDC42EP3, FOSB, TPCN2, DCAF4, PPP3CC, PYCR1, CDC5L, CAMK2N1,
CSRNP1, ATP2A2

Down-regulated or lower (1042):
ABCA10, ABCA5, ABCA6, ABCA8, ABCC2, ABLIM1, ABR, ABTB1, ACAA1, ACAD11, ACD, ACOT13, ACOX2, ACSS1, ACSS2, ACTR1B, ACTR3, ACTRT3, ADAM22, ADIRF, ADORA2A, ADSS2, ADTRP, AFAP1L2, AFG1L,
AFMID, AGFG2, AGL, AGO4, AGPAT3, AHI1, AHNAK, AHNAK2, AKAP11, AKAP6, AKAP7, AKIP1, AKNAD1, AKR1C1, AKTIP, ALDH3A2, ALDH8A1, ALG6, AMACR, AMN1, AMPD3, AMZ2, ANAPC10, ANAPC16, ANGEL2,
ANGPTL4, ANK2, ANKRD12, ANKRD20A1, ANKRD26, ANKRD28, ANKRD44, ANKRD50, ANLN, ANO10, ANTXR2, ANXA4, ANXA5, AOAH, AP2A2, APIP, ARAP3, ARFIP1, ARG2, ARHGAP24, ARHGAP5, ARL2, ARL6IP5, ARMCX2, ARMCX3,
ARMCX6, ARPC5, ARSK, ARV1, ASB13, ASCC1, ATE1, ATG4C, ATP1B1, ATP23, ATP5F1C, ATP5F1E, ATP5PB, ATP5PF, ATP5PO, ATP6V1A, ATP6V1E1, ATPSCKMT, ATRAID, AURKA, B3GALNT2, B3GLCT, BABAM2, BAG2, BARX2,
BAZ2B, BBS2, BCKDHB, BCL10, BECN1, BFSP1, BHLHE41, BIN1, BKGD, BLTP1, BLZF1, BMP1, BMP2K, BMP3, BPNT1, BRD8, BSCL2, BTBD10, BUB1, BUB1B, C10orf88, C12orf56, C1orf50, C1QL3, C1QTNF6,
C4orf33, C5, C5orf24, C5orf34, C6orf89, CACNA1A, CACUL1, CADPS2, CALCOCO1, CALCOCO2, CALD1, CAMK1G, CAMKMT, CAPN1, CAPN2, CAPN7, CAPZA2, CARD6, CARD8, CASP3, CBR3, CBR4, CCDC112, CCDC125, CCDC150,
CCDC171, CCDC178, CCDC18, CCDC69, CCDC77, CCDC85B, CCDC88A, CCDC91, CCDC92, CCM2, CCM2L, CCN2, CCNA2, CCNB1, CCNB3, CCNDBP1, CCNH, CCNY, CCNYL1, CCT6B, CD109, CD44, CD47, CD55, CD59,
CD68, CDA, CDC25C, CDC42BPA, CDH12, CDKN1C, CDS2, CEBPZOS, CENPE, CENPF, CEP112, CEP170, CEP19, CEP192, CEP43, CEP55, CEP57L1, CEP70, CEPT1, CERCAM, CETN3, CFAP299, CFAP44, CFAP46, CHD6,
CHEK2, CHID1, CHST15, CHST4, CISD1, CITED2, CKAP2, CKAP2L, CKLF, CKS2, CLCN3, CLDN4, CLEC16A, CLN5, CLYBL, CMBL, CMC2, CMSS1, CNIH4, CNOT2, CNOT9, CNTLN, CNTRL, COA5, COG5,
COG6, COL3A1, COL5A2, COL6A3, COMMD9, COQ10A, COQ10B, COX20, COX4I1, COXFA4L3, CPNE7, CREBL2, CRIPT, CRLF3, CRYBG3, CRYZ, CSF1, CSF3, CSGALNACT1, CSTPP1, CTBS, CTSL, CTSO, CUBN, CUL2,
CUL4A, CUTC, CYB561A3, CYB5D2, CYBRD1, CYLD, CYP20A1, CYP27C1, CYP2R1, CYP4V2, CYP4Z1, CYP51A1, DCAF8, DCDC2, DCPH1, DCTN4, DDR2, DDX17, DEF8, DEGS1, DEMA1, DENND3, DENND6A, DEPDC7, DESI2,
DGKD, DGKZ, DHFR2, DHX32, DHX58, DIP2A, DMXL1, DMXL2, DNAAF10, DNAJC10, DNAJC13, DNASE1L1, DNER, DOCK11, DOP1A, DPH3, DPH6, DRAM2, DSC3, DSEL, DST, DTWD2, DUSP16, DUSP3, DYNC1I2,
DYNLT1, ECHDC2, ECI2, ECM1, EDEM3, EEF1AKMT1, EGFL7, EGFLAM, EGLN1, EHF, EIPR1, ELF5, ELP4, ELP6, EMC3, EML2, ENOX2, ENTPD1, EPHA7, EPHB2, EPHX1, EPHX4, EPRS1, EPS15, ERBIN,
ERCC3, ERCC5, ERCC6, ERGIC2, ERLEC1, ERMP1, ESRP1, ETFB, ETFDH, ETFRF1, EVA1B, EXOC6B, EXT2, FAAP24, FADS2, FAM107B, FAM114A1, FAM114A2, FAM135A, FAM204A, FAM228B, FAM89B, FANCF, FARS2, FASLG,
FASN, FBH1, FBXL15, FBXL17, FBXL4, FBXL5, FBXO17, FBXO2, FBXO27, FBXO33, FBXO4, FBXO8, FCHO2, FERRY3, FGF5, FIRRM, FNIP2, FOXO4, FRA10AC1, FSCN1, FTH1, FTL, GABARAP, GABARAPL2, GALNT1,
GALNT15, GAS2, GATD3, GBA1, GBP2, GCFC2, GCNT4, GDI2, GET1, GFM2, GGPS1, GGT1, GJB3, GJB5, GKAP1, GLDC, GLOD5, GLYR1, GM2A, GNA12, GOLGA8N, GON7, GPATCH11, GPD1L, GPER1,
GPHRA, GPR108, GPR162, GPR87, GPSM2, GRID1, GRIP2, GSAP, GTF2H2C, GTF2H5, GULP1, GYG1, H2AC25, HACD1, HAGH, HBS1L, HCN1, HDAC8, HEATR3, HEATR5A, HEATR5B, HECA, HECTD3, HECW1, HENMT1,
HERC4, HFE, HGSNAT, HINT3, HIPK3, HIRIP3, HJURP, HKDC1, HMGCR, HPCAL1, HRAS, HSBP1, HSD17B4, HSD17B7, HSD3B7, HSPA4L, HTATIP2, HYCC1, HYLS1, IBTK, IDE, IDH1, IFI16, IFITM1, IFITM2,
IFNGR2, IFT80, IL17RB, IL18R1, IL1R1, IL1R2, IL6ST, IMPACT, INO80C, INPP1, INTS13, IPO13, IPO8, IQCK, IQGAP1, ISG20, ITFG1, ITGA10, ITGA3, ITGB4, ITGB6, ITPR2, ITPR3, KANK4, KAT2B,
KAT6B, KATNAL2, KCND2, KCNH8, KCNK6, KCNN4, KDM7A, KIAA0586, KIF20A, KIF20B, KIF27, KIF5B, KIFBP, KLHL24, KLHL5, KNDC1, KNL1, KRT80, KRTAP11-1, KTN1, LACTB, LAMA2, LANCL1, LARP1B, LARP6,
LARP7, LARS1, LGR4, LIFR, LMBRD2, LMO7, LNPK, LONRF2, LOXL2, LRRC28, LRRC45, LRRC8B, LRSAM1, LTAP1, LYRM7, LZIC, LZTR1, MACROD1, MANSC1, MAOA, MAP1LC3B, MAPDA, MAPKAPK2, MARCKS, MAST4,
MATCAP2, MBTPS1, MCEE, MCFD2, MCHR1, MCOLN1, MCTP1, MDH1, MED11, METAP2, METTL2B, METTL4, METTL8, MFSD8, MGST1, MGST3, MIEN1, MINDY3, MIOS, MIPEP, MISP, MLH1, MLIP, MLPH, MOCS2,
MOSPD2, MPC1, MPHOSPH9, MREG, MRPL17, MRPL34, MRPS11, MRPS30, MRPS5, MRPS6, MRS2, MSI2, MSRB1, MT1X, MTCH2, MTM1, MTRR, MTX2, MUC1, MVP, MXD4, MYB, MYBL1, MYCBP2, MYH16,
MYL5, MYOF, MYPN, NADK2, NANOS3, NAPEPLD, NAT8, NAV2, NBAS, NBPF15, NBR1, NCAPG, NCK1, NCOA3, NDC80, NDRG4, NDST4, NDUFAF2, NDUFB3, NDUFB5, NDUFS1, NDUFS3, NDUFV2, NECAP2, NEK1,
NFIB, NFS1, NFU1, NGEF, NHLRC1, NIF3L1, NIPSNAP3A, NKIRAS1, NMD3, NPAS2, NPBWR1, NPC2, NPEPL1, NPHP3, NQO1, NQO2, NR2F2, NRIP3, NRP1, NRROS, NT5E, NUDT19, NUDT5, NUF2, NUP43,
NVL, OCIAD1, OCLN, OGFRL1, OMA1, OPTN, ORC3, ORC5, OSBPL1A, OSBPL6, OSBPL9, OSR1, OTOG, OVCA2, OXR1, P2RY10, PALM2AKAP2, PARD6A, PARN, PAX6, PAX8, PBRM1, PCCA, PCDH1, PCDH18,
PCMT1, PCMTD2, PDCL3, PDE10A, PDE11A, PDE3B, PDE6D, PDHB, PDK4, PDLIM1, PDLIM5, PDP2, PDZK1IP1, PER3, PFKFB2, PGAP1, PGLS, PGM3, PHKB, PHLDA2, PHTF1, PIERCE1, PIGB, PIGK, PIGN,
PIGV, PIK3CB, PIK3R3, PIMREG, PINK1, PJA2, PKD1L1, PKP3, PLB1, PLCB3, PLEKHA1, PLEKHG5, PM20D1, PODXL, POGLUT1, POPDC3, POT1, PPA2, PPCS, PPIP5K2, PPM1H, PPP1R7, PPP1R9A, PRADC1, PRDM11,
PRDM8, PRDX5, PREPL, PRKAG1, PRMT2, PRPF38B, PRPSAP1, PRRG4, PSD3, PSMD13, PSPC1, PTGES, PTPN3, PTPN4, PTPRA, PYGB, RAB11FIP5, RAB17, RAB31, RAB3D, RAB3IP, RAB4A, RAB5B, RAB7B, RABAC1,
RABGAP1, RABL3, RAD17, RAD51C, RALB, RAP2B, RAPGEF2, RASGEF1C, RASL11A, RBBP9, RBKS, RBMS1, RDH14, RECQL, REEP3, REEP5, RETREG2, RFFL, RFX5, RGL2, RGMB, RGS5, RIC8A, RIN1, RIOX2,
RIT2, RNASEH1, RNASEH2B, RNASEK, RNASET2, RNF103, RNF103-CHMP3, RNF125, RNF14, RNF146, RNF170, RPAIN, RPS6KC1, RRAGC, RRAGD, RRM1, RSU1, RTCA, RTN3, RWDD1, RWDD2B, RYR2, S100A13, S100A3, SANBR,
SAP30, SAR1B, SAYSD1, SBDS, SBF2, SCAMP1, SCARB2, SCLT1, SCRN3, SDCCAG8, SDHAF1, SDHB, SEC11C, SEMA3C, SEMA3D, SEMA4B, SERAC1, SERGEF, SERINC3, SERINC5, SERPINA2, SERPINA5, SERPINB6, SERPINF1, SFR1,
SGMS1, SH2D6, SH3PXD2A, SH3TC2, SH3YL1, SHC2, SHC3, SIDT2, SIGIRR, SIX2, SKA2, SKIC3, SLC12A2, SLC25A11, SLC25A30, SLC25A4, SLC26A2, SLC30A6, SLC35A1, SLC35B3, SLC38A12, SLC39A10, SLC39A8, SLC46A3, SLC47A1,
SLC4A11, SLC5A3, SLC67A1, SLC6A12, SLC6A9, SLCO1B3, SLITRK6, SLK, SMARCA1, SMARCA2, SMCHD1, SMIM11, SMIM14, SMIM29, SMIM30, SMYD3, SNAP29, SNAPC3, SNORC, SNRPN, SNTB1, SNTB2, SNX1, SNX25, SNX3,
SNX7, SORT1, SP100, SPAG5, SPAG7, SPCS1, SPDL1, SPECC1, SPIRE2, SPTSSA, SQOR, SRD5A3, SREK1IP1, SRP14, SRPRB, SRPX, SSPN, SSR1, ST18, ST3GAL5, ST6GALNAC4, STAM2, STAMBPL1, STARD8, STAT1,
STAT2, STAT3, STK17A, STN1, STOM, STRBP, STX12, STX3, STX4, STXBP3, STXBP4, SUCLG1, SUDS3, SUMF2, SWAP70, SYCP2, SYTL2, TAB3, TACR1, TAF12, TAF9, TALDO1, TARBP1, TASOR, TBC1D15,
TBC1D9B, TCEAL6, TEC, TENT2, TFB1M, TFPI, TG, TGFBR3L, THAP6, THBS3, THOC2, TIA1, TIGD3, TIMMDC1, TIPE1, TK2, TLE2, TLR6, TLR7, TLR8, TM2D1, TM4SF18, TM7SF2, TM7SF3, TMCO4,
TMEM106B, TMEM120A, TMEM144, TMEM14C, TMEM192, TMEM220, TMEM250, TMEM258, TMEM38A, TMEM38B, TMEM50B, TMEM53, TMEM59, TMEM63A, TMEM69, TMEM80, TMEM87B, TMEM9B, TMTC2, TMX3, TNFSF8, TOMM7, TOP2A, TOR1AIP1, TP63,
TPBG, TPCN1, TPD52L1, TPGS1, TPMT, TPRG1, TPRG1L, TRAK1, TRAK2, TRAPPC2, TRIM59, TRIM69, TRIP12, TRMT112, TRPC4AP, TRPM8, TSPAN4, TSPYL2, TSTD1, TTC32, TTC33, TTC39A, TTC39B, TTLL12, TUBB2A,
TUBD1, TWF2, TXNIP, TYW3, UACA, UBASH3B, UBE2D4, UBE3D, UBL3, UBXN4, UBXN8, UFC1, UHRF2, ULK2, UNC13B, UPF3A, UPP1, USO1, USP12, USP24, VAMP7, VAT1, VPS41, VPS45, VPS4A,
VPS50, VPS8, VRK3, WDR19, WDR25, WDR26, WDR44, WDR70, WDTC1, WT1, XDH, XPR1, XRCC4, YIPF2, YIPF4, YPEL5, YTHDC2, ZBTB7C, ZC3H7A, ZCRB1, ZDHHC1, ZEB1, ZFAT, ZFYVE16, ZFYVE28,
ZMAT2, ZMYM4, ZNF181, ZNF248, ZNF260, ZNF277, ZNF30, ZNF33B, ZNF385D, ZNF41, ZNF429, ZNF512, ZNF518A, ZNF605, ZNF630, ZNF790, ZNF91

Study: GSE135352
